Set: SA-102096
Species: Homo sapiens
Database: Enrichr library LINCS L1000 Chem Pert Consensus Sigs
Set type: genes differentially expressed after treatment with a drug or compound
Resource: https://maayanlab.cloud/sigcom-lincs/#/Download

Up-regulated or higher (247):
ARID1A, LGALS4, PSMD2, PARP2, RASA4, SPR, CHD9, TPSB2, AZGP1, ARHGAP29, REG3A, CDK6, CTSH, RUSC1, ACD, TTC3, PNMA1, SLC12A2, PAK2, C7, IL1B, RGS5, USP1, TGFBR2, ASMTL,
BHLHE41, PDGFC, MMP9, ZMAT3, POLR1C, SETBP1, HLA-DPA1, DPYSL3, SLC24A3, SYBU, SUMO3, LSM5, TACC2, IQCE, TFF3, LMOD1, STXBP6, G0S2, TCN1, USH1C, CREB3L1, DSG1, IGFBP5, SERPINB2, DCBLD2,
ADO, MMP3, TIGAR, CCL20, KDM5D, GYG1, TSPYL5, HLA-DRA, UBE2E3, SLC35F2, APOD, LAMP5, CEACAM6, SORD, PPP1R13B, KLK8, CDK2AP1, LCN2, PTP4A3, E2F2, TRPM4, SPDEF, CXCL1, CPE, EMP2,
NR2F2, IPO13, ZBTB18, OLFM4, KLK11, COL18A1, SMS, KLK2, TRIM14, PLN, CDH5, FHOD1, NOTCH3, GREB1, ALDH1A2, MAP4K4, EIF1AY, SLC25A1, NYNRIN, HBB, BCAM, HOPX, IRAK1, TENT5A, TM4SF1,
CSTA, ITGB1BP1, CXCL5, UVRAG, MEPCE, ATP10B, TPSAB1, MAPK1IP1L, CLIC4, FHL1, TSPAN1, CDH11, ANXA3, NFIB, KLK5, CLTB, SMTN, CNN1, CETN2, JAK1, POF1B, MCAM, ALDH5A1, KLK7, CX3CL1,
SH3BP4, IRX5, WFDC1, MRTFB, WASHC4, TKTL1, ACKR1, AOC1, KIF23, FOXA1, EPS8L1, ASCL1, CD99, TIMM9, KRT2, CLDN1, CDKN2A, TFRC, KIF1C, ZBED1, KCNK3, FABP6, THEM6, LYZ, SOX9,
MSMB, PLEKHA5, CPA3, TFF2, MATN2, LRIG1, VWF, NFATC3, TBC1D9, HTRA1, MAD2L1, F3, SPINK4, ANGPT2, THBS4, DBI, AGR2, KLK10, REG1B, GINS3, ECT2, CD93, CCND2, KCTD3, TRH,
SRC, TSPAN8, DVL3, FILIP1L, GLI2, SLC44A4, DEFA5, IL20RA, TNS1, MARCKSL1, SPARCL1, IL1RN, TCFL5, UNC119B, MYH11, TACSTD2, ZBTB16, SERPINB7, KRT19, ALOX5, DDX3Y, CDC42EP4, MX1, DPT, YBX1,
ATAD2, IARS2, ANPEP, NME4, SHCBP1, COL15A1, IRS1, RASSF2, SLC27A3, DUOX2, EPHA3, PBK, EXO1, CRKL, BPI, RPS4Y1, DSC1, TFF1, KLK6, CCND1, S100P, APOLD1, SPARC, DES, ZHX2,
NBL1, MYCN, GLB1L2, PI3, ANO1, CRYBG1, DCHS1, PHKG2, SVIL, SERPINF1, COMP, CLCA1, POLE, RAMP1, REG1A, BID, AP1S1, TYROBP, CLIC3, DEFA4, TYRP1, TTC39A

Down-regulated or lower (243):
FYB1, MLLT3, RRAS2, GAL, DUSP1, CRABP1, ENPP1, FGB, CTBS, MZB1, NVL, CST1, SQSTM1, HERPUD1, PCK1, SC5D, ABHD4, FGA, PLS3, GPR37, PSMB8, C4BPA, ZMYND8, TFR2, OPHN1,
RASGRP1, TOX, CFI, PROM1, FGL1, ABCA2, DNAJB9, HSPA6, REXO2, CLEC2B, LRIF1, CTSL, FGG, PTGER4, TF, PSAP, SYT11, APOBEC3G, LIMCH1, CD52, FGF9, TTC17, DNAJA3, TPD52, CLCA4,
GIMAP6, HOXB2, IDO1, CXCL10, COL4A3, DAZAP2, CRBN, GBP2, TDO2, GABARAPL1, FBLN5, GADD45B, SCGB2A1, IL2RB, ATF3, CPM, CXCL13, TMEM47, SGCE, HMOX1, SERPINB1, NUCKS1, RIOK3, LCP1, ISG20,
CCNL1, CASP3, G6PD, RCAN2, CELF2, GIMAP4, IGFBP6, BEX3, LPAR1, DNTTIP2, PLAAT4, TCEAL9, KLF9, DDIT4, PCMTD2, BST2, TMEM140, CEACAM7, GNAS, HSPA13, PIM1, NPIPB3, HYOU1, GLRX, CDO1,
SLC20A1, SERPINI1, HMGN5, SLC39A8, PRKACB, CDC25B, TCEA2, ADM, MAGEA3, SLAMF7, AP1S2, SST, MDFIC, AMIGO2, PPP2R1B, ACP2, CLU, TMEM45A, NFASC, KRT7, DPYD, SACM1L, SLC38A1, MMP11, HSP90B1,
HBP1, ID1, CXCL11, SAT1, NNMT, NRGN, HSPA5, FBN2, CHI3L1, SLPI, MAP3K8, FMO3, SCPEP1, PAN2, ATP6V1D, ALDH1A1, SERPING1, POU2AF1, GANAB, TKT, DGKA, APOBEC3B, ZNF331, VAPA, AKR1C2,
ADH1C, CYTIP, CD59, CHAC1, EFHD1, EXT1, GCH1, PPP1R15A, SERPINB9, ADH1B, SOD2, ANGPT1, ABCA8, KLHL2, RGS4, SLC7A7, U2AF1, CD163, BLVRB, CFHR2, JCHAIN, MAGEA6, IKZF1, ACAA2, LAPTM4B,
TWIST1, PIK3C3, HPGD, DEPP1, ADGRG2, SLC2A3, OGDHL, DDIT3, CADM1, LGMN, TPST2, HTATIP2, ITGAL, SECISBP2L, CXCL12, RRBP1, CBLB, RNF167, FKBP2, GULP1, FKBP11, BBX, CP, OXR1, LEPR,
GBP1, WSB1, KLF5, CFH, MAN1C1, CXCL14, AXL, CITED2, SERPINA1, TES, STK38, ADA2, STOM, CD14, FGL2, AKR1C1, PIK3IP1, PLIN2, BSG, MFGE8, CD55, LRRC8D, PSMB9, NDFIP1, CLEC2D,
STX1A, TFPI, RGS2, NCKAP1L, MT2A, RND3, EDN3, C5, CYP26A1, IGF2BP3, CDC20, INA, UPP1, BDH2, AKR1C3, CHST2, OPTN, CXCL9
